PMM2
Homo sapiens, Harmonizome dataset CM4AI KOLF21J CRISPRi Gene Perturbation Atlas

phosphomannomutase 2. The protein encoded by this gene catalyzes the isomerization of mannose 6-phosphate to mannose 1-phosphate, which is a precursor to GDP-mannose necessary for the synthesis of dolichol-P-oligosaccharides. Mutations in this gene have been shown to cause defects in glycoprotein biosynthesis, which manifests as carbohydrate-deficient glycoprotein syndrome type I. [provided by RefSeq, Jul 2008] (NCBI Entrez Gene Database, 5373)

Set type: gene perturbation
Association: gene-gene perturbation associations by differential expression of gene A following perturbation of gene B
Measurement: gene expression by RNA-seq

Increased expression (281):
ZAN, PSCA, MROH6, CHL1, PHYHIPL, GLIPR1L2, NPIPA8, GNRH1, MUC22, SBSN, SAA2, FAM216B, KHDC3L, GLIPR1L1, APOBEC4, SLC9A3, TBX3, PRR18, RFPL2, FAM221B, CCR9, AVPR2, HPGD, ACTL7B, RGPD3,
ATOH8, ALG10B, VCX3A, KIAA1755, EPHB3, TLDC2, ZAR1L, NPIPB7, PFKFB1, HRG, FXYD1, PITX2, APOA1, NLRP7, NWD2, CFAP54, CLCN1, CPLX3, HLA-DPA1, TMC3, LDHC, BLNK, MYL7, OIT3, LOC105378220,
LVRN, HIC1, LPO, CFAP99, RNF17, PLEKHG7, SLFN11, AXDND1, ABCC9, AGTR1, ARV1, DNAJC5G, CARD18, C3orf80, FAM167A, HRH1, HLX, ARL5C, CCDC13, RHOXF2, POMC, CD48, IZUMO4, OR2A5, SPDYE6,
SYCP2, GJA5, CCDC110, ZNF503, CDH5, WDR87, GFRA3, ECEL1, TPTE, FRMD1, OR2AG2, TMEM171, AADACL3, AIFM3, AIFM2, PAX6, ASB12, BHLHA9, KCNAB3, SLC26A1, LIPH, NR1I3, NPPC, ALOX15, SERPINA10,
SLC46A1, IGFL3, ULBP3, CYP2A13, NPNT, SLAMF6, HPD, MCCD1, COX7B2, CPLANE2, TERB1, GATA2, TEKT5, SSC5D, PPP1R14B, DEFB131B, CER1, TMEM225B, HCLS1, PCDHGA3, SLC6A17, TMEM275, CPA5, CPA2, CREG2,
CBX8, LORICRIN, CYS1, TBXA2R, CABCOCO1, DRD2, MYMK, KLK8, TMEM238L, EXD1, KCNA2, NHERF4, ETV3L, NOTCH2NLB, CSP2, CXorf58, SMPD1, ZNF835, LRRC26, ITGAM, KLHDC1, LGALS14, SPEF1, H4C12, FGR,
ARL13A, SPAAR, MORN5, DAPL1, DND1, HAND2, PFN4, C19orf85, ITGAL, SDSL, DMTN, CYBB, RPL23, ERMN, DYTN, FMO3, TIGIT, APOB, CCDC152, MYF6, MYF5, PTGDS, SUN5, ASB9, ST18,
FCAR, MTRR, SLC28A1, DLK1, NAT16, FITM1, ZNF705D, SLITRK6, DDIAS, EPX, GNA15, IRAG2, TNN, PRM1, FATE1, HAO2, BTNL9, KNCN, ARR3, CTAGE9, TAS2R50, GCOM1, CERKL, CDC20B, KCNK7,
TMIGD1, SPEM1, MGRN1, TTLL10, ACER1, PNLIPRP1, YIPF7, LRTM2, C3AR1, CDHR4, VWDE, TP53RK, VCF1, FMN1, EFNA3, ABHD12B, FBRSL1, RPL27A, CD163L1, MRAP, CLCN6, NSUN5, MUC12, ENTHD1, SLC31A2,
GABRB1, PTPRG, ZNF277, TOE1, FUS, ATP6AP2, ZNF608, BCOR, PPCDC, SNCAIP, ZGLP1, RWDD3, PAQR6, EEF1A1, EDN3, CERS1, SERINC2, ARHGEF2, DNER, THAP3, HECTD4, STX12, SNAPC3, NT5C, FAM184B,
JMJD8, GOLGA4, APTX, MYO1D, AADAT, PTK2, UBE4B, NFATC4, YME1L1, ZC3HAV1, ANKRD12, SAFB, LPCAT3, MTMR4, TAF10, SERHL2, DLG2, PLSCR3, WSB2, KCNMB4, IL20RB, TRIM47, ARID5A, PREX1, XDH,
PIK3R5, GLRX5, MYB, FOSL2, UNKL, CNNM2

Decreased expression (114):
- LDHAL6A (lactate dehydrogenase A like 6A)
- GUCY2D (guanylate cyclase 2D, retinal)
- BCHE (butyrylcholinesterase)
- TSPAN8 (tetraspanin 8)
- RLN1 (relaxin 1)
- CPSF1 (cleavage and polyadenylation specific factor 1)
- COPG1 (coat protein complex I subunit gamma 1)
- NAPG (NSF attachment protein gamma)
- DIO1 (iodothyronine deiodinase 1)
- TMEM196 (transmembrane protein 196)
- UPP2 (uridine phosphorylase 2)
- CD38 (CD38 molecule)
- NLRP1 (NLR family pyrin domain containing 1)
- KLHL26 (kelch like family member 26)
- FRMPD1 (FERM and PDZ domain containing 1)
- MFNG (MFNG O-fucosylpeptide 3-beta-N-acetylglucosaminyltransferase)
- BDKRB2 (bradykinin receptor B2)
- FSD2 (fibronectin type III and SPRY domain containing 2)
- RSPO2 (R-spondin 2)
- NOL3 (nucleolar protein 3)
- BBS5 (Bardet-Biedl syndrome 5)
- INO80B (INO80 complex subunit B)
- SVEP1 (sushi, von Willebrand factor type A, EGF and pentraxin domain containing 1)
- POFUT3 (protein O-fucosyltransferase 3)
- C17orf67 (chromosome 17 open reading frame 67)
- GPALPP1 (GPALPP motifs containing 1)
- KLHL34 (kelch like family member 34)
- UPK3A (uroplakin 3A)
- INHBA (inhibin subunit beta A)
- FGF23 (fibroblast growth factor 23)
- TFEB (transcription factor EB)
- LRRTM2 (leucine rich repeat transmembrane neuronal 2)
- C1QTNF2 (C1q and TNF related 2)
- ADAMTS15 (ADAM metallopeptidase with thrombospondin type 1 motif 15)
- FAM107A (family with sequence similarity 107 member A)
- BTLA (B and T lymphocyte associated)
- ZSCAN1 (zinc finger and SCAN domain containing 1)
- RAD51AP2 (RAD51 associated protein 2)
- CD52 (CD52 molecule)
- APBB3 (amyloid beta precursor protein binding family B member 3)
- RASGRP3 (RAS guanyl releasing protein 3)
- ADSS1 (adenylosuccinate synthase 1)
- CD247 (CD247 molecule)
- SLC45A1 (solute carrier family 45 member 1)
- SPRED3 (sprouty related EVH1 domain containing 3)
- IFI35 (interferon induced protein 35)
- TMEM35B (transmembrane protein 35B)
- HERC6 (HECT and RLD domain containing E3 ubiquitin protein ligase family member 6)
- C1QBP (complement C1q binding protein)
- FERMT3 (FERM domain containing kindlin 3)
- SCNN1D (sodium channel epithelial 1 subunit delta)
- FRAT1 (FRAT regulator of Wnt signaling pathway 1)
- GDPD3 (glycerophosphodiester phosphodiesterase domain containing 3)
- LYG2 (lysozyme g2)
- CFAP157 (cilia and flagella associated protein 157)
- NAALADL2 (N-acetylated alpha-linked acidic dipeptidase like 2)
- SCFD1 (sec1 family domain containing 1)
- SV2B (synaptic vesicle glycoprotein 2B)
- ANKRD61 (ankyrin repeat domain 61)
- EFCAB6 (EF-hand calcium binding domain 6)
- CCDC194 (coiled-coil domain containing 194)
- EME2 (essential meiotic structure-specific endonuclease subunit 2)
- PLN (phospholamban)
- SLC47A2 (solute carrier family 47 member 2)
- CSGALNACT1 (chondroitin sulfate N-acetylgalactosaminyltransferase 1)
- UNC5A (unc-5 netrin receptor A)
- PHETA2 (PH domain containing endocytic trafficking adaptor 2)
- GPD1L (glycerol-3-phosphate dehydrogenase 1 like)
- SYNDIG1L (synapse differentiation inducing 1 like)
- ZNF207 (zinc finger protein 207)
- GLB1L3 (galactosidase beta 1 like 3)
- FCHSD2 (FCH and double SH3 domains 2)
- POLR2J (RNA polymerase II subunit J)
- ZMYND8 (zinc finger MYND-type containing 8)
- GLUD1 (glutamate dehydrogenase 1)
- ARRDC4 (arrestin domain containing 4)
- PGPEP1 (pyroglutamyl-peptidase I)
- TRAPPC5 (trafficking protein particle complex subunit 5)
- PERP (p53 apoptosis effector related to PMP22)
- SPDYE3 (speedy/RINGO cell cycle regulator family member E3)
- DTD1 (D-aminoacyl-tRNA deacylase 1)
- PELI2 (pellino E3 ubiquitin protein ligase family member 2)
- CDCA3 (cell division cycle associated 3)
- DECR1 (2,4-dienoyl-CoA reductase 1)
- TSFM (Ts translation elongation factor, mitochondrial)
- PRKCH (protein kinase C eta)
- AKAP7 (A-kinase anchoring protein 7)
- NOTCH3 (notch receptor 3)
- IPO5 (importin 5)
- PSMC1 (proteasome 26S subunit, ATPase 1)
- TNK2 (tyrosine kinase non receptor 2)
- CRB2 (crumbs cell polarity complex component 2)
- GLIPR1 (GLI pathogenesis related 1)
- CPNE5 (copine 5)
- DST (dystonin)
- C19orf12 (chromosome 19 open reading frame 12)
- CHMP4C (charged multivesicular body protein 4C)
- AP1S2 (adaptor related protein complex 1 subunit sigma 2)
- LSM7 (LSM7 homolog, U6 small nuclear RNA and mRNA degradation associated)
- F12 (coagulation factor XII)
- SPSB2 (splA/ryanodine receptor domain and SOCS box containing 2)
- PAPSS1 (3'-phosphoadenosine 5'-phosphosulfate synthase 1)
- MAPK6 (mitogen-activated protein kinase 6)
- MPG (N-methylpurine DNA glycosylase)
- CSTF2T (cleavage stimulation factor subunit 2 tau variant)
- BCL2L12 (BCL2 like 12)
- FOXK2 (forkhead box K2)
- RPIA (ribose 5-phosphate isomerase A)
- DENND3 (DENN domain containing 3)
- PGM3 (phosphoglucomutase 3)
- KIF5B (kinesin family member 5B)
- DDIT4L (DNA damage inducible transcript 4 like)
- ALOX12 (arachidonate 12-lipoxygenase, 12S type)
- PSMB9 (proteasome 20S subunit beta 9)
